BRD-A20697603_T8902_VCAP_24.0_h_10.0_um
Homo sapiens, Harmonizome dataset LINCS L1000 CMAP Signatures of Differentially Expressed Genes for Small Molecules

Set type: small molecule perturbation
Association: gene-small molecule associations by differential expression of gene following small molecule perturbation
Measurement: gene expression by L1000 assay

Increased expression (129):
- 1060P11.3
- ABHD4 (abhydrolase domain containing 4, N-acyl phospholipase B)
- ADM (adrenomedullin)
- AHCYL2 (adenosylhomocysteinase like 2)
- AHNAK (AHNAK nucleoprotein)
- ALDOC (aldolase, fructose-bisphosphate C)
- ANKRD12 (ankyrin repeat domain 12)
- ANXA1 (annexin A1)
- ARMCX3 (armadillo repeat containing X-linked 3)
- ATF3 (activating transcription factor 3)
- BAG3 (BAG cochaperone 3)
- BTG2 (BTG anti-proliferation factor 2)
- BTG3 (BTG anti-proliferation factor 3)
- CA2 (carbonic anhydrase 2)
- CA4 (carbonic anhydrase 4)
- CADM1 (cell adhesion molecule 1)
- CBR3 (carbonyl reductase 3)
- CD55 (CD55 molecule (Cromer blood group))
- CDKN1A (cyclin dependent kinase inhibitor 1A)
- CEMIP2 (cell migration inducing hyaluronidase 2)
- CHI3L1 (chitinase 3 like 1)
- CHORDC1 (cysteine and histidine rich domain containing 1)
- CXCL13 (C-X-C motif chemokine ligand 13)
- CXCL8 (C-X-C motif chemokine ligand 8)
- CYLD (CYLD lysine 63 deubiquitinase)
- DENND5A (DENN domain containing 5A)
- DMD (dystrophin)
- DNAJA1 (DnaJ heat shock protein family (Hsp40) member A1)
- DNAJB1 (DnaJ heat shock protein family (Hsp40) member B1)
- DNAJB2 (DnaJ heat shock protein family (Hsp40) member B2)
- DNAJB4 (DnaJ heat shock protein family (Hsp40) member B4)
- DNAJB9 (DnaJ heat shock protein family (Hsp40) member B9)
- DNTTIP2 (deoxynucleotidyltransferase terminal interacting protein 2)
- EGLN3 (egl-9 family hypoxia inducible factor 3)
- EMP1 (epithelial membrane protein 1)
- EMP3 (epithelial membrane protein 3 (MAM blood group))
- FERMT2 (FERM domain containing kindlin 2)
- FOSL1 (FOS like 1, AP-1 transcription factor subunit)
- GABARAPL1 (GABA type A receptor associated protein like 1)
- GADD45A (growth arrest and DNA damage inducible alpha)
- GLA (galactosidase alpha)
- GLIPR1 (GLI pathogenesis related 1)
- GLRX (glutaredoxin)
- GPM6B (glycoprotein M6B)
- GPRC5A (G protein-coupled receptor class C group 5 member A)
- GREM1 (gremlin 1, DAN family BMP antagonist)
- HBB (hemoglobin subunit beta)
- HECA (HECA ribonucleoprotein granule regulator)
- HMOX1 (heme oxygenase 1)
- HSP90AA1 (heat shock protein 90 alpha family class A member 1)
- HSP90AB1 (heat shock protein 90 alpha family class B member 1)
- HSPA13 (heat shock protein family A (Hsp70) member 13)
- HSPA1A (heat shock protein family A (Hsp70) member 1A)
- HSPA6 (heat shock protein family A (Hsp70) member 6)
- HSPA8 (heat shock protein family A (Hsp70) member 8)
- HSPB1 (heat shock protein family B (small) member 1)
- HSPB8 (heat shock protein family B (small) member 8)
- HSPD1 (heat shock protein family D (Hsp60) member 1)
- HSPH1 (heat shock protein family H (Hsp110) member 1)
- ID3 (inhibitor of DNA binding 3)
- ID4 (inhibitor of DNA binding 4)
- IGL (immunoglobulin lambda locus)
- ISG20 (interferon stimulated exonuclease gene 20)
- JMJD6 (jumonji domain containing 6, arginine demethylase and lysine hydroxylase)
- JUN (Jun proto-oncogene, AP-1 transcription factor subunit)
- KLF10 (KLF transcription factor 10)
- KLF2 (KLF transcription factor 2)
- KLF4 (KLF transcription factor 4)
- KLF6 (KLF transcription factor 6)
- KLHL24 (kelch like family member 24)
- KPNA4 (karyopherin subunit alpha 4)
- KRT6A (keratin 6A)
- KRT6B (keratin 6B)
- LPXN (leupaxin)
- LRP4 (LDL receptor related protein 4)
- MAP1B (microtubule associated protein 1B)
- MAP1LC3B (microtubule associated protein 1 light chain 3 beta)
- MAPKAPK2 (MAPK activated protein kinase 2)
- MCL1 (MCL1 apoptosis regulator, BCL2 family member)
- ME1 (malic enzyme 1)
- MIR22HG (MIR22 host gene)
- MLLT11 (MLLT11 transcription factor 7 cofactor)
- MMP1 (matrix metallopeptidase 1)
- MMP12 (matrix metallopeptidase 12)
- MMP3 (matrix metallopeptidase 3)
- MXI1 (MAX interactor 1, dimerization protein)
- NTRK2 (neurotrophic receptor tyrosine kinase 2)
- NXF1 (nuclear RNA export factor 1)
- PEA15 (proliferation and apoptosis adaptor protein 15)
- PEG3 (paternally expressed 3)
- PI3 (peptidase inhibitor 3)
- PLAUR (plasminogen activator, urokinase receptor)
- PLEKHO2 (pleckstrin homology domain containing O2)
- PLIN2 (perilipin 2)
- PLOD2 (procollagen-lysine,2-oxoglutarate 5-dioxygenase 2)
- PNP (purine nucleoside phosphorylase)
- PPP1R15A (protein phosphatase 1 regulatory subunit 15A)
- PTHLH (parathyroid hormone like hormone)
- QKI (QKI, KH domain containing RNA binding)
- RAB11FIP1 (RAB11 family interacting protein 1)
- RAD23B (RAD23 nucleotide excision repair protein B)
- RAE1 (ribonucleic acid export 1)
- RGS2 (regulator of G protein signaling 2)
- RIOK3 (RIO kinase 3)
- RPL38 (ribosomal protein L38)
- RTN4 (reticulon 4)
- SCGB2A2 (secretoglobin family 2A member 2)
- SERPINA3 (serpin family A member 3)
- SERPINH1 (serpin family H member 1)
- SFN (stratifin)
- SGK1 (serum/glucocorticoid regulated kinase 1)
- SH3BGR (SH3 domain binding glutamate rich protein)
- SLC31A2 (solute carrier family 31 member 2)
- SLC7A11 (solute carrier family 7 member 11)
- SORBS1 (sorbin and SH3 domain containing 1)
- SQSTM1 (sequestosome 1)
- SRGN (serglycin)
- TCF4 (transcription factor 4)
- TIGAR (TP53 induced glycolysis regulatory phosphatase)
- TPM4 (tropomyosin 4)
- TSPYL2 (TSPY like 2)
- TUBB2A (tubulin beta 2A class IIa)
- TUFT1 (tuftelin 1)
- TXNRD1 (thioredoxin reductase 1)
- UGDH (UDP-glucose 6-dehydrogenase)
- UST (uronyl 2-sulfotransferase)
- VAT1 (vesicle amine transport 1)
- YKT6 (YKT6 vesicular SNARE protein)
- YPEL5 (yippee like 5)

Decreased expression (205):
ABCC4, ADD3, ADGRG6, AGTR1, AHCY, AKAP1, AKR7A2, ALDH1A3, ANK3, ANXA4, APEH, APRT, ARHGDIB, ATP5MC2, ATP5ME, ATP5MF, ATP5MJ, B3GNT1, BBLN, BCAT2, BIRC5, BLVRA, C1QBP, C2CD5, CA12,
CACNA1D, CAMKK2, CCNB2, CCND1, CDC20, CDC25B, CDK1, CDK19, CDK4, CENPA, CENPM, CFB, CKLF, CLGN, COA3, COCH, COPS6, COX11, COX17, COX6B1, CPNE1, CTBP1, CTDSPL, CUEDC2, CXCL12,
CYBA, DAPK1, DCXR, DDC, DDT, DHCR24, DKK1, DLGAP5, DNPH1, DPM3, DPYSL2, DYNLRB1, ECHS1, ECI1, EDF1, ELF3, ETFB, FASTKD3, FIS1, FXYD2, GABRP, GATD3, GDF15, GLOD4, GPD1L,
GPI, GPR37, GTSE1, H4C11, H4C3, HERC6, HMG20B, HOXA10, HPGD, ICMT, IFI6, IFIT1, IFITM1, IFRD2, IGFBP2, IGFBP3, IGFBP7, IMP3, IMPDH2, ISG15, KAZN, KIF20A, KLK2, KLK3, LAMA3,
LAMB1, LGALS3BP, LSM4, LSM5, LUM, LY6E, LYPLA1, MPST, MRPL12, MRPL20, MRPS12, MRPS16, MTA1, MTHFD1, MTSS1, MUC16, MYC, NAA38, NDUFA3, NDUFA7, NDUFAF3, NDUFB1, NDUFB11, NDUFS8, NEK2,
NME1, NME3, NPDC1, NPY, NR2F2, NUDCD3, NUP210, OGFOD3, OXA1L, OXLD1, P4HTM, PAFAH1B3, PCCB, PCLAF, PCNA, PDGFD, PDLIM5, PEPD, PIN1, PLAAT3, PLAAT4, PLK1, POLD2, POLR2E, POLR2I,
POLR2L, PON2, PPA2, PPP3CB, PRC1, PSENEN, PSME1, PSPH, PTGDS, PTTG1, RAB40B, RAMP1, RAP1GAP, RARRES1, RBX1, RGS10, RXYLT1, SCAND1, SFRP1, SIVA1, SKIC8, SKP2, SLC16A3, SLC4A4, SMARCD2,
SPDEF, SPINT2, SPRY1, SRM, SRSF7, SYNGR2, TBCB, TECR, TFPI2, TGM2, THOC7, TIMM13, TIMM17B, TIMM8B, TIMM9, TMEM147, TOP2A, TP53, TPX2, TRIM14, TRIP13, TSPAN4, TST, TUSC3, UBE2C,
UBE2S, UQCR10, UXT, WWC1, ZWINT
